Gene list: LJP005 A549 24H-CP466722-10
Species: Homo sapiens
Database: Enrichr library LINCS L1000 Chem Pert
Set type: genes differentially expressed after treatment with a drug or compound
Resource: https://clue.io/

Up-regulated or higher (61):
- PLEKHB1 (pleckstrin homology domain containing B1)
- ALDH2 (aldehyde dehydrogenase 2 family member)
- MYB (MYB proto-oncogene, transcription factor)
- DVL3 (dishevelled segment polarity protein 3)
- DDIT3 (DNA damage inducible transcript 3)
- PSAT1 (phosphoserine aminotransferase 1)
- CD36 (CD36 molecule (CD36 blood group))
- NIBAN1 (niban apoptosis regulator 1)
- TMSB15B (thymosin beta 15B)
- CA2 (carbonic anhydrase 2)
- CBS (cystathionine beta-synthase)
- BEX1 (brain expressed X-linked 1)
- DUSP4 (dual specificity phosphatase 4)
- MLPH (melanophilin)
- PTP4A2 (protein tyrosine phosphatase 4A2)
- SLC25A14 (solute carrier family 25 member 14)
- ITGBL1 (integrin subunit beta like 1)
- ADO (2-aminoethanethiol dioxygenase)
- TNFAIP2 (TNF alpha induced protein 2)
- NPEPL1 (aminopeptidase like 1)
- APBB2 (amyloid beta precursor protein binding family B member 2)
- MT1M (metallothionein 1M)
- SCGB2A2 (secretoglobin family 2A member 2)
- SOX11 (SRY-box transcription factor 11)
- ASNS (asparagine synthetase (glutamine-hydrolyzing))
- LRIG1 (leucine rich repeats and immunoglobulin like domains 1)
- LIMCH1 (LIM and calponin homology domains 1)
- LEPR (leptin receptor)
- ERP29 (endoplasmic reticulum protein 29)
- ATF4 (activating transcription factor 4)
- BCL6 (BCL6 transcription repressor)
- CCPG1 (cell cycle progression 1)
- P4HTM (prolyl 4-hydroxylase, transmembrane)
- NTS (neurotensin)
- MX2 (MX dynamin like GTPase 2)
- RCAN1 (regulator of calcineurin 1)
- CARS1 (cysteinyl-tRNA synthetase 1)
- PLAAT3 (phospholipase A and acyltransferase 3)
- PGGHG (protein-glucosylgalactosylhydroxylysine glucosidase)
- PCK2 (phosphoenolpyruvate carboxykinase 2, mitochondrial)
- PHGDH (phosphoglycerate dehydrogenase)
- STC2 (stanniocalcin 2)
- TSC22D3 (TSC22 domain family member 3)
- MLF1 (myeloid leukemia factor 1)
- ANK3 (ankyrin 3)
- SLC1A4 (solute carrier family 1 member 4)
- PNMA2 (PNMA family member 2)
- PMAIP1 (phorbol-12-myristate-13-acetate-induced protein 1)
- RPS6KA2 (ribosomal protein S6 kinase A2)
- PTX3 (pentraxin 3)
- DDAH1 (dimethylarginine dimethylaminohydrolase 1)
- ATP6V0E2 (ATPase H+ transporting V0 subunit e2)
- TACSTD2 (tumor associated calcium signal transducer 2)
- NUPR1 (nuclear protein 1, transcriptional regulator)
- CYP4B1 (cytochrome P450 family 4 subfamily B member 1)
- SGCB (sarcoglycan beta)
- DMBT1 (deleted in malignant brain tumors 1)
- PTER (phosphotriesterase related)
- GPM6A (glycoprotein M6A)
- MARCKS (myristoylated alanine rich protein kinase C substrate)
- RTN3 (reticulon 3)

Down-regulated or lower (54):
- ACAT2 (acetyl-CoA acetyltransferase 2)
- ALDOC (aldolase, fructose-bisphosphate C)
- C1R (complement C1r)
- C1S (complement C1s)
- CANT1 (calcium activated nucleotidase 1)
- CCL2 (C-C motif chemokine ligand 2)
- CCNG2 (cyclin G2)
- CD52 (CD52 molecule)
- COL15A1 (collagen type XV alpha 1 chain)
- CTSC (cathepsin C)
- EDNRA (endothelin receptor type A)
- EFNA1 (ephrin A1)
- FCGBP (Fc gamma binding protein)
- FERMT1 (FERM domain containing kindlin 1)
- FGFR4 (fibroblast growth factor receptor 4)
- FLRT2 (fibronectin leucine rich transmembrane protein 2)
- FSCN1 (fascin actin-bundling protein 1)
- GALNT2 (polypeptide N-acetylgalactosaminyltransferase 2)
- GRK5 (G protein-coupled receptor kinase 5)
- HK2 (hexokinase 2)
- HLA-DQA1 (major histocompatibility complex, class II, DQ alpha 1)
- HPRT1 (hypoxanthine phosphoribosyltransferase 1)
- IGFBP5 (insulin like growth factor binding protein 5)
- JAG1 (jagged canonical Notch ligand 1)
- KDM3A (lysine demethylase 3A)
- LAMB1 (laminin subunit beta 1)
- MAP7 (microtubule associated protein 7)
- MAPK13 (mitogen-activated protein kinase 13)
- MMP12 (matrix metallopeptidase 12)
- MMP9 (matrix metallopeptidase 9)
- MSMO1 (methylsterol monooxygenase 1)
- NDRG1 (N-myc downstream regulated 1)
- NR3C1 (nuclear receptor subfamily 3 group C member 1)
- OLFM1 (olfactomedin 1)
- OLFM4 (olfactomedin 4)
- OPN3 (opsin 3)
- OSR2 (odd-skipped related transciption factor 2)
- PALLD (palladin, cytoskeletal associated protein)
- PLA2G2A (phospholipase A2 group IIA)
- PTGDS (prostaglandin D2 synthase)
- RARRES2 (retinoic acid receptor responder 2)
- RRM2 (ribonucleotide reductase regulatory subunit M2)
- SDC1 (syndecan 1)
- SDC2 (syndecan 2)
- SERPINE1 (serpin family E member 1)
- SORL1 (sortilin related receptor 1)
- SPP1 (secreted phosphoprotein 1)
- STOM (stomatin)
- TBX3 (T-box transcription factor 3)
- TGFBI (transforming growth factor beta induced)
- TGM2 (transglutaminase 2)
- TSPAN13 (tetraspanin 13)
- WFDC1 (WAP four-disulfide core domain 1)
- YWHAZ (tyrosine 3-monooxygenase/tryptophan 5-monooxygenase activation protein zeta)
